Organism: Homo sapiens
Source: Harmonizome dataset LINCS L1000 CMAP Signatures of Differentially Expressed Genes for Small Molecules
Set type: small molecule perturbation
Association: gene-small molecule associations by differential expression of gene following small molecule perturbation
Measurement: gene expression by L1000 assay

Increased expression (34):
ITGA6 PAWR JMJD6 SLC6A14 SCD5 SATB2 SNAI2 FLRT2 TNIK EPHB2 UBE2S GAL SMYD3 1060P11.3 COL18A1 DLK1 PXDN SLC39A8 PRUNE2 DHCR24 SRPX PMP22 ABCC4 FGFR4 GABBR2
ANPEP MEG3 DCLK1 FOSL1 DDX10 FGF13 HMG20B OLFM4 RGS1

Decreased expression (65):
- ACKR3 (atypical chemokine receptor 3)
- ADH5 (alcohol dehydrogenase 5 (class III), chi polypeptide)
- ADM (adrenomedullin)
- AKR1C3 (aldo-keto reductase family 1 member C3)
- AQP3 (aquaporin 3 (Gill blood group))
- ATP1B1 (ATPase Na+/K+ transporting subunit beta 1)
- BID (BH3 interacting domain death agonist)
- CAMK2N1 (calcium/calmodulin dependent protein kinase II inhibitor 1)
- CCNF (cyclin F)
- CD52 (CD52 molecule)
- CDCA4 (cell division cycle associated 4)
- CDK1 (cyclin dependent kinase 1)
- DEPP1 (DEPP autophagy regulator 1)
- DNAJB1 (DnaJ heat shock protein family (Hsp40) member B1)
- DTL (denticleless E3 ubiquitin protein ligase adapter)
- DUSP5 (dual specificity phosphatase 5)
- DUSP6 (dual specificity phosphatase 6)
- EHD3 (EH domain containing 3)
- EIF5A (eukaryotic translation initiation factor 5A)
- G3BP1 (G3BP stress granule assembly factor 1)
- GJA1 (gap junction protein alpha 1)
- GPRC5A (G protein-coupled receptor class C group 5 member A)
- GSTM3 (glutathione S-transferase mu 3)
- HBB (hemoglobin subunit beta)
- HILPDA (hypoxia inducible lipid droplet associated)
- HOPX (HOP homeobox)
- HOXA5 (homeobox A5)
- HPGD (15-hydroxyprostaglandin dehydrogenase)
- HSPA1A (heat shock protein family A (Hsp70) member 1A)
- HSPA2 (heat shock protein family A (Hsp70) member 2)
- HSPA6 (heat shock protein family A (Hsp70) member 6)
- IFI6 (interferon alpha inducible protein 6)
- IFIT1 (interferon induced protein with tetratricopeptide repeats 1)
- IL32 (interleukin 32)
- ISG20 (interferon stimulated exonuclease gene 20)
- KRT7 (keratin 7)
- MELK (maternal embryonic leucine zipper kinase)
- MSH6 (mutS homolog 6)
- MTHFD2 (methylenetetrahydrofolate dehydrogenase (NADP+ dependent) 2, methenyltetrahydrofolate cyclohydrolase)
- NAMPT (nicotinamide phosphoribosyltransferase)
- NFKBIA (NFKB inhibitor alpha)
- NR3C1 (nuclear receptor subfamily 3 group C member 1)
- NRIP1 (nuclear receptor interacting protein 1)
- NTRK2 (neurotrophic receptor tyrosine kinase 2)
- PCNA (proliferating cell nuclear antigen)
- PLIN2 (perilipin 2)
- PRAME (PRAME nuclear receptor transcriptional regulator)
- QPCT (glutaminyl-peptide cyclotransferase)
- RAB11FIP1 (RAB11 family interacting protein 1)
- RPS4Y1 (ribosomal protein S4 Y-linked 1)
- RRM2 (ribonucleotide reductase regulatory subunit M2)
- SDC4 (syndecan 4)
- SOX4 (SRY-box transcription factor 4)
- STAT1 (signal transducer and activator of transcription 1)
- TCIM (transcriptional and immune response regulator)
- TFPI2 (tissue factor pathway inhibitor 2)
- TNFAIP2 (TNF alpha induced protein 2)
- TOMM70 (translocase of outer mitochondrial membrane 70)
- TOP2A (DNA topoisomerase II alpha)
- TXNDC9 (thioredoxin domain containing 9)
- UBE2A (ubiquitin conjugating enzyme E2 A)
- UBE2C (ubiquitin conjugating enzyme E2 C)
- UCP2 (uncoupling protein 2)
- VNN1 (vanin 1)
- WEE1 (WEE1 G2 checkpoint kinase)

Gene list: BRD-K90382497_GW-843682X_HT29_24_h_3.33_um
